GPR78 knockdown 96h HEPG2
Homo sapiens, Enrichr library L1000 Kinase and GPCR Perturbations

Set type: genes differentially expressed after knockdown, knockout, mutation or overexpression of the named gene
Resource: https://clue.io/

Up-regulated or higher (300):
ABCB4 ABHD6 ACAP2 ACVR2A ADAM18 ADAM5 ADCY9 ADH7 ADNP ADRB3 AFAP1 AHDC1 ALG12 AMELX ANGEL2 ANGPTL4 ANKRD36 AP1M2 APC2 ARHGEF15 ARHGEF16 ARHGEF4 ARL15 ART4 ARVCF
ATF7 ATG12 ATP2B2 ATP6V1C1 ATPAF2 ATXN3L BARX2 BZW2 C19orf73 CABIN1 CACFD1 CCDC87 CCZ1B CD93 CDADC1 CEACAM21 CERNA1 CHAT CHRM4 CHRM5 CHST5 CMKLR1 CNOT4 CSNK1E CTNND2
CTNS CYP2D6 CYP2U1 CYRIB DBT DIP2A DLGAP1 DNAH17 DNAH3 DOC2B DTNA DUSP21 DYM ECH1 EIF5 ENTPD5 ENTREP2 EPB41L4A-DT EPM2A ESR1 EXOSC1 F2RL3 FAM90A1 FBXO3 FETUB
FGFR2 FHL1 FLJ11292 FLT1 FN3K FSCN3 G3BP1 G6PC2 GAD2 GALC GDF15 GJA8 GJD2 GNG13 GNL3LP1 GPM6A GPR63 GPX5 GRIK5 GTF2H3 GTF2I GUCY1A2 H2BC13 H3C1 H3C12
H4C1 HAUS2 HCG9 HELZ HEYL HLA-DOA HOXA11 HTR1B IBA57 IDH3B IFNA1 IHH IL25 INHBC INTS3 IQCH ITGB1 KCNA4 KCNC1 KCNE2 KCNJ10 KCNJ5 KCNK13 KCNQ2 KCTD14
KIF17 KIF21B KIF24 KIF25-AS1 KIF3A KIF3B KIR2DS2 KIR3DL1 KLK15 KTN1 LAMB4 LCOR LGALS13 LILRA4 LIN37 LINS1 LOC100093698 LOC100287387 LOC389906 LRRTM2 MADCAM1 MAGEA8 MAGEB4 MAGIX MAP1A
MAPK11 MAPK4 MBD2 MBTD1 MCOLN1 MLNR MMP27 MOGAT2 MRE11 MTMR10 MTRF1L NAB2 NCAM2 NDOR1 NEB NECAB2 NEUROG3 NFKBIE NIPAL2 NPBWR2 NPR2 NPY6RP NR4A3 NRXN2 NUDT7
OPN1SW OR1G1 OR2B6 OR3A3 PARP8 PAX1 PAX2 PCDH11Y PCDHB6 PCDHB8 PDE6B PDHA2 PDYN PHC3 PHF20 PIBF1 PIK3R3 PIK3R4 PLCH1 PLEKHM1 PMCHL1 PMS2P4 POLR1B POU4F3 PPARA
PPP1R13B PPP1R14D PPP5C PRKCE PRKCQ PRR34 PRY PSG3 PURG PXMP2 RADX RASGRF1 RBBP9 RBMXL2 RECQL5 RFX3 RGS6 RHPN1-AS1 RNF185 RPA4 RPS6KA6 RRAGB SAMSN1 SATB2 SCN8A
SERPINF2 SH3GL3 SHANK1 SIPA1L1 SIRPA SLC19A4P SLC1A7 SLC25A30 SLC28A2 SLC5A4 SLC7A4 SLC8A1 SLC8A2 SLITRK2 SLITRK3 SNORA21 SOCS2 SPAM1 SPHK2 SPIN2A SPRR3 SPTBN5 SPTSSA SRGAP2 SSX7
STK25 TACR1 TAPBP TAS2R1 TAS2R3 TBL1Y TCTN1 TDRD12 TESK1 TEX13B TGFB2 TIGD6 TMEM39B TMOD2 TMSB4Y TRIM62 TRIM9 TRMT61A TRPC5 TUBB7P TULP2 UBE2L6 ULK1 USP39 VPS50
VRK3 VRTN VWA5A WNK1 WNT3 ZBED4 ZBTB22 ZBTB24 ZBTB44 ZNF180 ZNF205-AS1 ZNF215 ZNF34 ZNF362 ZNF44 ZNF440 ZNF471 ZNF480 ZNF507 ZNF549 ZNF721 ZNF749 ZNF780B ZNF804A ZSCAN2

Down-regulated or lower (300):
SEMA3G, NRF1, STIMATE, SND1, FGF3, PTH1R, FIS1, SLC25A14, CNGB3, CAPN11, CYREN, EEF1AKMT2, GNRH2, PSMG2, NADK, ICAM1, MEPCE, MOS, LRRC41, S100A12, ETFB, PPIA, ATXN7L1, HSPA9, SF3A3,
RARB, PACS2, CCND3, SETD2, NUBP2, FOXN1, RRP8, RORA, ZNHIT2, EPHA3, GSTP1, UMPS, KRT33B, STMN1, NAA38, NFYC, ATP1B1, NRP2, PHB2, ITGB5, KCNK7, MICA, PPARD, ASF1B, TMEM243,
CRYZ, CR2, RENBP, MSRA, UBXN6, DDX23, HEATR1, COQ8A, ECHDC1, TOMM70, DR1, ZDHHC18, NECTIN1, EEF1G, UBTF, LCAT, DUSP7, NOL6, IRF5, XBP1, UIMC1, RAB4A, KCNH1, TTC4, FOSL1,
ATP6V1B2, KRT6B, ZNF556, FMO2, GDPD3, EZH2, TCL6, PLAC1, UTP18, H2BC12, DUS4L, KIF23, USP48, INSL4, MED16, TNMD, DDX54, DCTN5, EDEM1, CCDC22, CDCA3, TMEM109, DPF3, TRMT13, PCNA,
TBC1D19, KDM4C, ZMYND8, NBR1, HERC3, AIMP1, PSME1, FAM53B, PYCR1, KAT6A, TYMS, TPST1, NAGLU, ANKRD40, KMT5A, TRAF2, BUB1, TOM1, AKIP1, GATA2, ZNF276, SLC61A1, EMC8, RPS3, RAB11FIP3,
LSM4, GRAP2, POLR2D, BLVRA, CDK4, PIGO, GNG5, PPARG, CNP, ZNF282, CYB561D2, ABCB8, SFSWAP, LHX5, NUP205, NAA50, EAPP, TMEM11, ARPP19, PEX10, SCP2, FXR2, PSMC2, RPL39, SRP72,
CDK7, NPPA, SNAPC5, HIGD1A, USF2, KRT23, BORA, CENPT, RWDD2B, SAMD14, S100A13, GOSR2, KAT6B, ADPRM, TMEM106B, LY6G6C, HEATR3, CPLX2, SLC11A2, HSPA1L, CXCL2, NUDT18, DEXI, RNASE4, FKBP15,
UTP14C, EFEMP2, SLC16A5, CLDN6, FAM174C, IST1, RPSA, EPB41L2, AP2B1, CDA, MTMR8, STIM1, ZFX, HSD17B10, SF3B3, IK, RPS3A, PTPN21, HIRIP3, KIF20B, SERGEF, KDELR2, HOXC13, RPL13A, ARHGEF5,
FHL3, MBNL1, LRRC8E, PROSER1, ALOX12B, ALDH3B1, PFDN1, TPRA1, CCDC81, UCKL1, MID1IP1, LIG3, PPP4R1, YJU2, RAE1, RHAG, RWDD2A, ITGB8, INPP1, MLEC, BAG4, KIF14, MPZL2, RPS6, C3orf52,
BTN2A3P, DSC3, KARS1, CHEK2, SLC25A40, IFT46, ZBTB7B, ERMP1, SPAST, KEL, RALB, ACOX1, STRN, PLCG1, POLR3D, RPS12, POMGNT1, BRCC3, KCNC2, HDAC1, IP6K1, ATAD3A, CARS2, PUM2, GUCA1B,
RPL6, MRPS18A, SPCS3, PSMD5, USP6NL, UBE3C, GPR35, COPB2, APPL1, CASR, COQ3, BIRC5, GNA11, RPS26, LMX1B, ADAM19, SQSTM1, TPI1, NOL9, TAOK2, FSTL3, MAP2K2, CTNNAL1, GCHFR, NTN3,
GNS, BAG1, ATG10, ARHGEF11, TTF1, DEFB4A, ARF4, MINDY2, CLTC, GEMIN4, PKMYT1, STK24, CCR10, LOC730227, USP8, RPN1, UBA7, ANAPC13, IKBKB, GPR25, LBR, PLK1, RPS15A, SEC24C, HOXB3
